BRD-K56343971_vemurafenib_A375_24_h_1.11_um
Homo sapiens, Harmonizome dataset LINCS L1000 CMAP Signatures of Differentially Expressed Genes for Small Molecules

Set type: small molecule perturbation
Association: gene-small molecule associations by differential expression of gene following small molecule perturbation
Measurement: gene expression by L1000 assay

Increased expression (150):
1060P11.3, ABCA8, ABLIM1, ACKR3, ADIRF, AHNAK, AHNAK2, ALDH6A1, ANXA4, ASS1, ATF3, ATP1A2, ATP1B1, BST2, C1QB, C1R, C1RL, C1S, CAPN3, CASP1, CCN3, CD14, CD163, CFB, CFD,
CHL1, CLU, COL21A1, CRYAB, CX3CR1, DCN, DDX17, DECR1, DGLUCY, DNAJB2, EFNA1, EFS, EPHA3, FAXDC2, FCGBP, FEZ1, FOXO4, GAA, GATM, GBP2, GJA1, GOLGA8H, GPM6A, GPM6B, GSDMB,
GSN, H1-2, H2AC6, H2BC5, HLA-DRA, HLA-DRB1, HPGD, HSPA2, IDUA, IFI6, IFITM1, IGFBP5, IRF9, JUN, KAT2B, KLHL24, KRT20, LAMB2, LIMK2, LOC100272216, MAF, MAGED2, MAGI2, MATN2, MEF2C,
METRN, MINDY1, MTMR11, MTSS1, MVP, MXI1, MXRA5, NBR1, NCAM1, NEAT1, NFKBIA, NRCAM, NUPR1, OGT, OLFML2A, OPLAH, ORAI3, OSBPL9, PBLD, PDCD4, PDGFD, PIK3R1, PIR, PLAAT4, PLEKHA5,
PROM1, PRUNE2, PTGS1, PTN, PTPRZ1, PYCARD, RABAC1, RARRES1, RARRES2, RASSF2, REEP1, RGS1, RHOQ, RPL31, RSRP1, SCGB2A1, SCRG1, SELENBP1, SELENOP, SEMA5A, SERPINF1, SH3BGRL, SLC2A5, SLC67A1, SLC6A8,
SMARCD3, SOX2, SOX4, SPATA20, SPG11, SPON2, SSPN, ST6GALNAC2, SULT1A1, SULT1A2, TCF25, TMEM59, TMT1A, TNFSF10, TPP1, TRIM2, TRIM22, TSPAN31, TUBB2B, TXNIP, USP34, VAV3, VPS13B, WFDC1, WIPI1

Decreased expression (165):
IGFBP3, SLC20A1, EPHA2, S100A9, MCM4, SRSF7, NEIL3, KIF14, TACC3, GTPBP4, CSGALNACT1, PCLAF, GTSE1, HMGA1, TMPO, MCM2, DNAJC9, DDX21, CXCL1, AQP3, MKI67, PCNA, AURKA, AMD1, TLR4,
SPC25, NCAPG, SRSF2, RRM2, TM4SF1, SERPINB2, TNFRSF21, ENO1, CDCA4, H2AZ1, CENPA, DUSP4, LTF, MCUR1, DLGAP5, GAL, PGC, LIF, ETV1, MCM7, HJURP, TYMS, TCL1A, ASPM, CENPF,
ENC1, MALL, INHBA, TRIP13, ASF1B, PLK1, FN1, RFC2, SLC43A3, CCNF, AURKB, ORC6, KIF23, BIRC5, APOBEC3B, CDC6, DCBLD2, MELK, GINS1, PHLDA1, FOXM1, TACSTD2, RAD51, SFRP1, YRDC,
EFHD2, NOP56, STX1A, PMAIP1, MMP1, DUSP6, POLE2, CCDC86, MCM6, CDK2, CENPE, CEP55, GINS2, CENPN, ESPL1, ZWINT, MCM5, EXO1, CDC25A, KRT6B, GDF15, SHCBP1, KIF18B, SPINK5, TPX2,
NRGN, SFN, SMAGP, SPTAN1, CCND1, UBE2C, KIF20A, POLR3K, IER3, GPRC5A, DKK1, PFKP, CKS1B, CDK1, UCK2, NUSAP1, CCNA2, EXOSC9, RFC5, MYBL2, FABP5, NEK2, EIF4E, CACYBP, CDC45,
DBF4, STC1, CIT, CENPU, CDCA3, SPRY2, CD24, FOSL1, ATAD2, ITGB5, PDLIM5, COL6A1, MAD2L1, LMNB2, PNP, RFC3, AREG, HMGB2, KIF11, CHAF1A, PHLDA2, TOP2A, COL4A2, ANP32E, VRK1,
LIG1, ETV4, DTL, PBK, MCM10, SNRPB, RAD51AP1, RGS4, CEMIP2, BRCA1, YKT6, SPRY4, FEN1, PRC1, HMGA2
